Gene list: 6hr nitrofurantoin
Species: Rattus norvegicus
Database: Enrichr library TG GATES 2020
Set type: genes differentially expressed in rat or human cells and tissues after a compound
Resource: https://toxico.nibiohn.go.jp/english/

Genes (202):
Ssx2ip, Tmem263, Cyp8b1, Slc25a33, Cldn25, Tra2a, Ccnd2, Rab38, Pald1, Fmo2, Slc17a3, Eif4ebp3, Epb41, Creld2, Jpt2, Spink1, Tnfrsf9, Ephx2, Nr1i3, Hdhd3, Ggct, Tpm3, Itga6, Csrp1, Islr,
H6pd, Asap2, Ctsl, Nudt4, Rprm, Bbs2, Hsph1, Parp14, Cgn, Fbxo5, Vnn1, Nsdhl, Edem1, Ugt2b, Itgae, Acot12, Slc4a4, Slc41a3, Cpt1a, Tubb4b, Ppargc1b, Gprc5c, Dtnb, Mvd, Fdft1,
Stac3, Fkbp5, Tmem86a, Ranbp10, Rgs4, Bnip3, Thrsp, Dipk2a, Aox1, Hacl1, Pnpla3, Tuba4a, Phlda3, Elapor1, Fkbp4, Colq, Acsl3, C5h1orf50, Thoc5, Apol9a, Nrbp2, Ndst1, Tkfc, Tjp3, Ldaf1,
Rora, Klhl24, Elovl6, Ppm1k, Atp2b2, Ccnd1, Dhcr7, Ddhd1, Zfp770, Gpam, Ppil3, Sun2, Sfpq, Me1, Paqr9, Chordc1, Got1, Pggt1b, Tnfsf13, Mt2, Dph5, Lims2, Pfkfb1, Acot4, Shank2,
Scd, Adh4, Dzip3, Otub2, Lsm11, Lepr, Hdac2, Tom1l2, Acly, Wfdc21, N4bp2l1, Mipol1, Psph, Slc39a10, Slc34a2, Esm1, Cstf3, Tubb2a, Nectin2, Fasn, Cxadr, Agl, Adipor2, Ca2, Cnppd1,
Utp6, Acaca, Tmem97, Rcbtb2, Pgpep1, Rmdn2, Cmya5, Plxna2, Klf9, Pdlim1, Coq5, Mthfr, Nim1k, Pex11a, Eci1, Xiap, Erbb3, Pdzph1, Inhba, Slc41a2, Chka, Stard5, Hmgn3, Sgk1, GM4961,
Cmtm6, Rcan1, Pklr, Ech1, Hamp, Nherf1, Chd9, Sdr42e1, Id2, Ackr4, Abhd5, Ints2, Tp53i13, Per2, Psmb9, Spice1, Nr1i2, Sult1e1, Rab30, Gfra1, Ppp1r14a, Pdzrn3, Fbxo27, Enc1, Mal2,
Pla2g12a, Scly, Palm2akap2, Gabarapl1, Ccdc28a, Nr1d2, Igtp, Alg2, Zfp933, Cyp4b1, Por, Lrif1, Hes6, Ero1a, Rb1, Phf19, Gclc, Lrp2, Retreg1, Fmo3, Il6st, Gde1, Cyp39a1, Actg1, Pmm1,
Acat2, Cyp2j4
